CRCGN008_HEPG2_24H:N16
Homo sapiens, Harmonizome dataset Carcinogenome Chemical Perturbation Carcinogenicity Signatures

fluconazole 2.61 um perturbation at 24 h in HEPG2 (Carcinogenome)

Set type: small molecule perturbation
Association: gene-small molecule perturbation associations by differential expression of gene following small molecule perturbation
Measurement: gene expression by L1000 assay

Increased expression (60):
- CYCS (cytochrome c, somatic)
- CBR3 (carbonyl reductase 3)
- LYN (LYN proto-oncogene, Src family tyrosine kinase)
- HERC6 (HECT and RLD domain containing E3 ubiquitin protein ligase family member 6)
- EPN2 (epsin 2)
- ZFP36 (ZFP36 zinc finger CCCH-type)
- CNPY3 (canopy FGF signaling regulator 3)
- HEBP1 (heme binding protein 1)
- GPER1 (G protein-coupled estrogen receptor 1)
- CDPF1 (cysteine rich DPF motif domain containing 1)
- POLE2 (DNA polymerase epsilon 2, accessory subunit)
- PLSCR1 (phospholipid scramblase 1)
- IKBKE (inhibitor of nuclear factor kappa B kinase subunit epsilon)
- CEP57 (centrosomal protein 57)
- NOSIP (nitric oxide synthase interacting protein)
- RPA3 (replication protein A3)
- SSBP2 (single stranded DNA binding protein 2)
- ANO1 (anoctamin 1)
- BPHL (biphenyl hydrolase like)
- CDK4 (cyclin dependent kinase 4)
- NSDHL (NAD(P) dependent 3-beta-hydroxysteroid dehydrogenase NSDHL)
- HIKESHI (heat shock protein nuclear import factor hikeshi)
- GPATCH8 (G-patch domain containing 8)
- PPIC (peptidylprolyl isomerase C)
- DCTPP1 (dCTP pyrophosphatase 1)
- AEBP1 (AE binding protein 1)
- ZCCHC10 (zinc finger CCHC-type containing 10)
- CCDC106 (coiled-coil domain containing 106)
- GADD45A (growth arrest and DNA damage inducible alpha)
- CHD1 (chromodomain helicase DNA binding protein 1)
- PLSCR4 (phospholipid scramblase 4)
- RRS1 (regulator of ribosome synthesis 1)
- PTGES3 (prostaglandin E synthase 3)
- TMEM160 (transmembrane protein 160)
- ZNF267 (zinc finger protein 267)
- TMEM267 (transmembrane protein 267)
- UST (uronyl 2-sulfotransferase)
- SEC22A (SEC22 homolog A, vesicle trafficking protein)
- PALS2 (protein associated with LIN7 2, MAGUK p55 family member)
- TMEM100 (transmembrane protein 100)
- UPP1 (uridine phosphorylase 1)
- BATF3 (basic leucine zipper ATF-like transcription factor 3)
- KBTBD4 (kelch repeat and BTB domain containing 4)
- AATF (apoptosis antagonizing transcription factor)
- TOM1L1 (target of myb1 like 1 membrane trafficking protein)
- DMXL1 (Dmx like 1)
- IRF7 (interferon regulatory factor 7)
- SDHAF3 (succinate dehydrogenase complex assembly factor 3)
- MRPS18A (mitochondrial ribosomal protein S18A)
- CRIPT (CXXC repeat containing interactor of PDZ3 domain)
- OBI1 (ORC ubiquitin ligase 1)
- WDTC1 (WD and tetratricopeptide repeats 1)
- LPAR2 (lysophosphatidic acid receptor 2)
- BMP6 (bone morphogenetic protein 6)
- TMEM14A (transmembrane protein 14A)
- VAMP8 (vesicle associated membrane protein 8)
- SP2 (Sp2 transcription factor)
- ARHGEF5 (Rho guanine nucleotide exchange factor 5)
- PRR13 (proline rich 13)
- NAMPT (nicotinamide phosphoribosyltransferase)

Decreased expression (54):
GNAS OXA1L DNM1L IARS2 TLCD3A NT5DC2 PCNA KDM3A CCNB2 HERPUD1 DNAJA3 DERA TARBP1 MAPK13 TLE1 NELFCD ATP6V1D RPN2 SESN1 DDX3Y BLCAP PLEKHM2 TBX2 FUCA1 PRPF4
NVL ITPKB SS18L1 FBXL12 FHL2 ST6GALNAC2 CUL1 CDC25B ZNF76 MYH7B ZNF692 DPP8 GREM2 MPHOSPH6 MDH1 SST FMNL1 SPTBN2 WNT11 SMR3A BCL2L2 CALM2 KCNS1 CASC3 CCNG1
TTC31 FOXRED2 SUPV3L1 HACD1
